TSC1_Deficiency_GDS4572_346_mouse_Naive CD4 T cells
Mus musculus (genes given as human orthologs), Harmonizome dataset GEO Signatures of Differentially Expressed Genes for Gene Perturbations

Study: GDS4572
Link: http://www.ncbi.nlm.nih.gov/geo/query/acc.cgi?acc=GDS4572
Set type: gene perturbation
Association: gene-gene associations by differential expression of gene A following perturbation of gene B
Measurement: gene expression by microarray

Increased expression (308):
APBA1, SLC4A4, GRB7, TM6SF1, F2R, CLMN, CLTB, RPL14, AASDHPPT, STXBP1, FAM221A, CLSTN3, CDK1, LPIN2, NFE2L2, ALPP, S100A6, LGALS3, REC8, HOXA5, GALE, MTUS1, GSG1, TMEM140, CCR9,
PRKAG3, TRPM1, TMEM59, MOBP, MGARP, TRIB3, EPSTI1, YARS1, CKS2, APOD, SLC26A7, RIPK3, IGSF3, TIMP3, SUSD1, CASP1, PCLAF, SOX10, DHX58, GZMK, CPA6, RNASE4, CTSV, FGFRL1, INPPL1,
BAIAP3, KLF4, PCSK1, ABHD4, KDELR2, DTX4, GRN, CCNA2, ADAM23, RNF187, CXCR3, FDPS, PHLPP2, GPR34, CCNB2, MAPRE3, BMP7, UNC5CL, MARCKSL1, LTF, GLRX, CA2, RACGAP1, GPNMB, ABCB1,
FLCN, CKS1B, PRORP, HPGDS, CST7, PLAAT3, CEBPG, FOXK2, GAPDHS, WDR12, NRP1, IPPK, GFM1, NAGA, CLYBL, ADAMTS3, TMEM184C, FBXO43, LCN2, MYB, RUNDC3B, RASA4, IL18BP, TSHZ2, ZFYVE28,
NCKIPSD, S100A4, UBASH3B, PHOSPHO2, ECM1, CDCA8, LAMP2, TGFBR2, IGF1R, MALSU1, TSPAN4, PLIN3, MFAP2, ALOX5AP, OLFML2A, CHCHD7, ADA, MPO, SLC5A9, MNS1, NIBAN1, SSBP4, ADAMTSL4, HEXB, ITGA8,
SEMA6D, OR2S2, NSFL1C, TMPRSS2, LXN, INSIG1, ICAM1, LMO2, RRP9, GBP4, ISLR, LRPPRC, SNX22, HLA-DMA, MYL10, PADI1, P2RX5, CDHR1, MS4A7, LIN54, PDE2A, WFIKKN2, CCDC166, LYSMD1, TMIGD1,
PIK3R3, TUFT1, EMILIN1, IRAG2, KCNK6, IRX3, KLRG1, TSPAN3, KLHDC2, MYO6, LAD1, SUSD5, CA1, FZD10, ART4, RAD51, GARIN3, UCMA, RRM2, TMEM256, WWC1, ALG6, MYO1F, SLC6A19, EXO1,
SPC25, KIF23, CENPV, CDCA5, CYGB, MKI67, IFIT1, CCDC126, DAB1, RAB19, CDC25B, GBP2, KRT12, ACOT7, GLP1R, MS4A6A, GIMAP7, CNBD2, RRAGD, SELENBP1, NDUFAB1, GPC1, LZTS2, TEAD2, BAG3,
ZNF263, ACOT13, ALDH1L1, PTGER2, MARCHF10, DACT2, RNMT, MARK2, ADAMDEC1, AHCYL1, TMPRSS13, GNPDA1, CNR2, SNX5, DCAF7, PDCD1LG2, ANKRD6, PIP5K1B, AQP8, TSPAN31, GFI1, PPP1R3G, DUS2, MAP7D1, PGPEP1L,
KLRD1, LILRB4, CA9, CEP55, RUFY3, UAP1L1, IL12RB1, CDCA3, RERG, USP21, ROPN1L, NAP1L2, GBA1, ADIPOQ, ATP6AP2, CAMP, LAIR1, ALDOC, LY96, BHLHE40, PATL2, CALHM6, APOBEC1, HCRTR2, SMPDL3B,
EOMES, POU2AF1, CRYBA2, HEXA, KIF3A, CACNB3, TOB1, SLC75A1, NTNG1, TENM3, DPP7, DNAJC15, E2F2, KLC4, SCARA5, CORO1B, SYCE2, CINP, SDF2L1, UBE2C, ATP8A2, RPS19BP1, SLC4A5, SQLE, ARHGEF40,
PLAC8, SPAG17, ATP6V0D1, LZTFL1, ANKH, SUPT5H, CASP4, UHRF1, UROS, EBAG9, EPHB2, BIRC5, IST1, TMEM82, SCCPDH, CBFA2T2, PPM1F, ETHE1, MFSD1, GMNN, ERC1, P2RX7, THADA, LPXN, TCN2,
WDR19, RBBP9, TIMM17B, CAMLG, GET4, SCPEP1, RNF32, TYRP1

Decreased expression (164):
ACIN1, ADCY4, ADCYAP1R1, ALX1, AMIGO2, ANKRD39, APP, APPL2, ASCL2, ATRN, AUH, CARNS1, CD7, CD86, CD8A, CDK5R1, CGAS, CHRD, CHRNA3, CHRNA7, CIMAP1B, CLDN18, CPSF4L, CTSE, CTTNBP2NL,
CWH43, CYP2C8, DACH2, DDX17, DENND1B, DISP2, DNM3, DRC1, DUSP2, DUSP8, EIF2S1, EMP2, EPB41L3, EPHB6, EXOSC2, F10, FAIM, FAM229A, FN3K, FRAT2, FRRS1L, GFAP, GGT1, GGT5, GLDC,
GNPNAT1, GOLPH3, GOLPH3L, GPRASP1, GPSM1, GTF2IRD1, HHIP, HMGCLL1, HMX3, IFIT1B, IFNA4, IGFBP4, IL18R1, IL7, INSL5, INSRR, ITGAV, KCNMA1, KRTDAP, L1CAM, LEP, LYPD6, LYPD6B, MAN1C1, MAP2K1,
MATN3, MMP11, MNAT1, MPZL1, MXI1, MYO1D, N4BP2, NAGS, NAPG, NCDN, NDRG1, NENF, NPAS4, NRG2, NRN1L, PCDH17, PDLIM4, PDP1, PEX26, PFN2, PINK1, PKDREJ, PKP2, PLIN5, PPM1J,
PPP1R16B, PPWD1, PRRX1, PTPRJ, RAMP3, RARA, RASL11B, RASSF9, REM1, RESP18, RGS11, RGS6, RHEBL1, RIF1, RNF43, RSAD2, RSPO3, RXRB, SEC16A, SERGEF, SFMBT2, SFRP2, SFRP5, SFXN4, SGK1,
SHISA6, SIRT5, SLC15A2, SLC16A5, SLC35G1, SLC50A1, SMURF1, SOCS4, SPHKAP, SPTA1, SPTLC2, SRF, STARD3NL, SYNM, SYT6, SYTL2, TACSTD2, TANC1, TDRD7, TENT5A, TFCP2, TK2, TMC5, TNIP2, TNK2,
TRAPPC8, TRHR, TTC28, TYW2, UIMC1, ZBTB20, ZBTB21, ZFAND2B, ZFHX2, ZNF250, ZNF277, ZNF473, ZNF593, ZNF878
